BRD-K74710236_VU0410183-2_VCAP_24.0_h_10.0_um
Homo sapiens, Harmonizome dataset LINCS L1000 CMAP Signatures of Differentially Expressed Genes for Small Molecules

Set type: small molecule perturbation
Association: gene-small molecule associations by differential expression of gene following small molecule perturbation
Measurement: gene expression by L1000 assay

Increased expression (130):
1060P11.3, ADM, AGR2, AHCYL1, AKR1B10, ALDOA, ALDOC, ANKRD10, AQP8, AREG, ARHGEF6, ATF3, ATP1B1, ATP6V1D, BACE2, BAMBI, BASP1, BCL6, BHLHE40, BNIP3, CA4, CADM1, CCND1, CCNG2, CD24,
CDK19, CDK2AP1, CDKN1A, CEACAM7, CEMIP2, CKB, COXFA4L2, DDIT4, DDR1, DENND5A, DMD, DPYSL3, DSP, EGLN3, ENAH, ENO2, ERO1A, FAM162A, FHL1, FOXO3, FOXO4, GABARAPL1, GBE1, GCLC, GOLM1,
GSN, GSTP1, HEY1, HK2, HSPB8, ID4, IDS, IGF2BP3, INHBA, INHBB, INSR, IRS2, KDM3A, KIF5B, KLF4, KLF6, KRT17, LRP4, LSR, MAFF, MALT1, MAPT, MARCKSL1, MFAP5, MIR22HG,
MTHFD2, MXI1, NDRG1, NDRG2, NEDD9, NMB, NR4A3, NRN1, NUPR1, P4HA1, P4HA2, PALLD, PFKFB3, PGK1, PHGDH, PIEZO2, PKM, PLOD2, PPFIA4, QKI, RAB20, RAB31, RAB32, RAD23B, RARRES2,
RASSF2, RGS1, SAT1, SCARB1, SCD, SCGB2A2, SELENOP, SERINC5, SERTAD2, SLC6A8, SLC7A11, SLC7A5, SOX4, SOX9, SPAG4, SPARC, STC2, TAGLN, TCF4, TFF1, TIMP3, TLE1, TMEM100, TNKS2, TOX3,
TTC3, TXNRD1, VAT1, VEGFA, VGLL4

Decreased expression (102):
- ADISSP (adipose secreted signaling protein)
- ALDOB (aldolase, fructose-bisphosphate B)
- ANPEP (alanyl aminopeptidase, membrane)
- APRT (adenine phosphoribosyltransferase)
- AQP3 (aquaporin 3 (Gill blood group))
- BBOX1 (gamma-butyrobetaine hydroxylase 1)
- BIRC5 (baculoviral IAP repeat containing 5)
- BLTP2 (bridge-like lipid transfer protein family member 2)
- BOP1 (BOP1 ribosomal biogenesis factor)
- C1QBP (complement C1q binding protein)
- CCDC85B (coiled-coil domain containing 85B)
- CCNA2 (cyclin A2)
- CCNB2 (cyclin B2)
- CD320 (CD320 molecule)
- CD38 (CD38 molecule)
- CDC20 (cell division cycle 20)
- CDC25B (cell division cycle 25B)
- CDKN3 (cyclin dependent kinase inhibitor 3)
- CENPA (centromere protein A)
- CFI (complement factor I)
- CHI3L1 (chitinase 3 like 1)
- CKS2 (CDC28 protein kinase regulatory subunit 2)
- DCXR (dicarbonyl and L-xylulose reductase)
- DDC (dopa decarboxylase)
- DLGAP5 (DLG associated protein 5)
- DNPH1 (2'-deoxynucleoside 5'-phosphate N-hydrolase 1)
- DPYD (dihydropyrimidine dehydrogenase)
- ELOVL6 (ELOVL fatty acid elongase 6)
- FABP5 (fatty acid binding protein 5)
- FASN (fatty acid synthase)
- FBP1 (fructose-bisphosphatase 1)
- FJX1 (four-jointed box kinase 1)
- FOLR1 (folate receptor alpha)
- GLDC (glycine decarboxylase)
- GRWD1 (glutamate rich WD repeat containing 1)
- H1-2 (H1.2 linker histone, cluster member)
- H2AC8 (H2A clustered histone 8)
- H2BC12 (H2B clustered histone 12)
- H2BC12L (H2B clustered histone 12 like)
- H2BC5 (H2B clustered histone 5)
- H2BC6 (H2B clustered histone 6)
- H2BC7 (H2B clustered histone 7)
- H2BC8 (H2B clustered histone 8)
- H2BC9 (H2B clustered histone 9)
- HMGA1 (high mobility group AT-hook 1)
- HMGB3 (high mobility group box 3)
- HSD17B10 (hydroxysteroid 17-beta dehydrogenase 10)
- HSPA8 (heat shock protein family A (Hsp70) member 8)
- HSPD1 (heat shock protein family D (Hsp60) member 1)
- HSPE1 (heat shock protein family E (Hsp10) member 1)
- ICAM2 (intercellular adhesion molecule 2)
- IMPDH2 (inosine monophosphate dehydrogenase 2)
- ITGA4 (integrin subunit alpha 4)
- KIF20A (kinesin family member 20A)
- KPNA2 (karyopherin subunit alpha 2)
- LBR (lamin B receptor)
- MDFIC (MyoD family inhibitor domain containing)
- MRPL12 (mitochondrial ribosomal protein L12)
- MRPL15 (mitochondrial ribosomal protein L15)
- MRPL20 (mitochondrial ribosomal protein L20)
- MRPL3 (mitochondrial ribosomal protein L3)
- MRPL58 (mitochondrial ribosomal protein L58)
- MRPS12 (mitochondrial ribosomal protein S12)
- MRPS34 (mitochondrial ribosomal protein S34)
- MRPS7 (mitochondrial ribosomal protein S7)
- MRTO4 (MRT4 homolog, ribosome maturation factor)
- MYC (MYC proto-oncogene, bHLH transcription factor)
- NIPSNAP1 (nipsnap homolog 1)
- NME1 (NME/NM23 nucleoside diphosphate kinase 1)
- NOP16 (NOP16 nucleolar protein)
- NOP56 (NOP56 ribonucleoprotein)
- OXLD1 (oxidoreductase like domain containing 1)
- P2RX5 (purinergic receptor P2X 5)
- PARP1 (poly(ADP-ribose) polymerase 1)
- PIEZO1 (piezo type mechanosensitive ion channel component 1 (Er blood group))
- PLBD1 (phospholipase B domain containing 1)
- PLK1 (polo like kinase 1)
- POLE2 (DNA polymerase epsilon 2, accessory subunit)
- PPIB (peptidylprolyl isomerase B)
- RAN (RAN, member RAS oncogene family)
- RAP1GAP (RAP1 GTPase activating protein)
- RGS4 (regulator of G protein signaling 4)
- RRAS2 (RAS related 2)
- RUVBL1 (RuvB like AAA ATPase 1)
- S100A8 (S100 calcium binding protein A8)
- SERBP1 (SERPINE1 mRNA binding protein 1)
- SLC29A1 (solute carrier family 29 member 1 (Augustine blood group))
- SRGN (serglycin)
- SRM (spermidine synthase)
- ST6GAL1 (ST6 beta-galactoside alpha-2,6-sialyltransferase 1)
- ST7 (suppression of tumorigenicity 7)
- STEAP1 (STEAP family member 1)
- SYNGR2 (synaptogyrin 2)
- TDO2 (tryptophan 2,3-dioxygenase)
- TOP2A (DNA topoisomerase II alpha)
- TPX2 (TPX2 microtubule nucleation factor)
- TRIP13 (thyroid hormone receptor interactor 13)
- TUSC3 (tumor suppressor candidate 3)
- UBE2C (ubiquitin conjugating enzyme E2 C)
- UBE2S (ubiquitin conjugating enzyme E2 S)
- VARS1 (valyl-tRNA synthetase 1)
- WDR12 (WD repeat domain 12)
